Organism: Homo sapiens
Source: Enrichr library Drug Perturbations from GEO
Set type: genes differentially expressed after treatment with a drug or compound
Resource: http://www.ncbi.nlm.nih.gov/geo/

Up-regulated or higher (257):
ACTB, ACTG1, ADM, AFG3L2, AKR1B1, ALAS1, ALDOA, AMOTL2, ANKRD1, ANKRD27, ANP32B, ASAP1, ASNS, ATF3, ATF4, ATP5MK, BCAT1, BCCIP, BNIP3, BZW2, CAV1, CCDC59, CCN1, CCN2, CCND1,
CCT4, CCT6A, CCT7, CDK1, CDKN1A, CHCHD4, CKS1B, CMSS1, CRIM1, CRY1, CT45A3, CTH, CTNNAL1, CTPS1, CTSB, CTSL, DCTPP1, DDX21, DEGS1, DHX15, DIMT1, DKC1, DLEU1, DNAJA2, DNAJB1,
DNAJB4, DNAJC2, DNTTIP2, DTL, DUSP14, E2F6, E2F7, EBNA1BP2, EEF1A1, EEF1A1P9, EGR1, EI24, EIF1, EIF2S2, EIF3J, EIF4A3, EPB41L4A-AS1, EPHA2, ESM1, ETF1, EXO1, FABP5, FAT1, FAU, FBL,
FBXO30, FEN1, FERMT1, FTH1, FTH1P5, FTL, GADD45A, GARS1, GBE1, GCLM, GEMIN5, GGCT, GINS1, GLA, GLO1, GMNN, GNL3, GRPEL2, GSR, H4C3, HMOX1, HNRNPAB, HOXB2, HSPA1A, HSPA1B,
HSPA9, IARS1, IER5, IGF2BP3, IGFBP4, IL17RD, KARS1, KRT18, KTN1, LASP1, LBR, LDHA, LPCAT1, MAFF, MAPK6, MARS1, MAT2A, MDM2, ME1, MIR4435-2HG, MRPL3, MRPL32, MRPS15, MRPS24, MSN,
MT-ND6, MT2A, MTERF3, MTHFD2, MXI1, NAA50, NARS1, NDRG1, NDUFAB1, NDUFB9, NEIL3, NME1, NME1-NME2, NNMT, NOL11, NOLC1, NOP56, NPIPB5, NQO1, NUDT19, PCNA, PDLIM1, PGAM1, PKD1P1, PLK2,
PMAIP1, POLE3, POLR3K, POP7, PPIF, PRDX1, PRDX6, PSAT1, PSMA1, PSMA6, PSMD11, PSMD14, PSMG2, PTBP1, PTDSS1, PTTG1IP, PUS7, RAB10, RAB5IF, RAD51AP1, RBBP8, RCN1, RLIG1, RPL19, RPL23A,
RPL32, RPL34, RPL35, RPL36A, RPL38, RPL39, RPL41, RPL6, RPS11, RPS12, RPS18, RPS2, RPS20, RPS21, RPS23, RPS29, RPS6, RPSA, RRM2, RRP1B, RRS1, RSL24D1, SACM1L, SACS, SF3A3,
SHMT2, SLBP, SLC25A5, SLC38A1, SLC3A2, SLC7A11, SLC7A5, SMAGP, SMNDC1, SMURF2, SNAPC1, SNHG1, SNHG12, SNHG15, SNHG17, SNHG7, SNRPD3, SNRPG, SOD1, SRXN1, STARD7, STAU1, STK17A, TBCA, TFRC,
THAP12, TIMM10, TIPIN, TM4SF1, TMEM123, TMEM243, TMSB10, TNPO1, TPI1, TPT1, TRIB3, TRIM16, TXN, TXNDC5, TXNRD1, TYMS, UAP1, UNG, URI1, USP1, UTP18, VDAC2, VDAC3, WDR43, WNT5A,
XPOT, YARS1, YWHAG, ZFAND2A, ZFAS1, ZNF367, ZWINT

Down-regulated or lower (343):
AASDHPPT, ABHD17C, ACADM, ACSL3, ACTR2, ADD3, AHR, ALDH1A3, AMIGO2, AMZ2, ANKRD50, ANLN, ANP32A, ANXA1, ARL6IP5, ARPC1B, ARPC2, ART3, ATP5F1E, ATP5PF, ATP6V0B, ATP6V1A, ATRAID, ATXN10, B2M,
BABAM1, BAG3, BANF1, BCAR3, BFAR, BSG, BTBD3, BTG1, BZW1, C12orf75, CAPNS1, CAVIN3, CBX3, CD55, CD59, CD63, CD74, CD96, CDC42EP3, CDKN1B, CEMIP, CEMIP2, CETN3, CFL1, CHMP2A,
CLIC1, CLIC4, COPS5, COX8A, CSRP1, CTSC, CYC1, DANCR, DCAF6, DDOST, DDX39A, DDX46, DDX5, DEPDC7, DKK1, DLEU2, DNAJB11, DPM1, DSTN, DYNLL1, DYNLT3, EID1, EIF2S3, EIF3I, EIF5A,
EMC4, EMP1, EMP3, ENC1, ERBB3, ERRFI1, ETFA, EYA1, FAM3C, FIBP, FIS1, FLRT3, FOS, FRMD6, FST, FXYD3, GABARAP, GNAS, GNE, GON7, GPAT3, GPRC5A, GPS2, GPX1, GTF2IP1,
GULP1, H1-0, H3P6, HAPLN1, HDAC1, HERPUD1, HLA-A, HLA-DRA, HLA-DRB1, HLA-DRB5, HMGB1, HMGN1, HMGN2, HMMR, HNRNPA1, HNRNPA2B1, HNRNPA3, HNRNPC, HOXC6, HPCAL1, HSP90AB1, HSP90B1, HSPA5, HSPB1, ID1,
ID3, IFI16, IFNGR2, INHBA, INPP5F, IRF2BPL, IRS2, ISG20, ITGA6, ITGB8, ITM2B, ITPRID2, KLF4, KPNA2, LAMB1, LAPTM4A, LAPTM4B, LGALS1, LINC01003, LINC01419, LMNA, LOC100507263, LOC728825, LOXL4, LRATD2,
LTAP1, LUZP6, MAGEA4, MAGEF1, MALAT1, MANF, MANSC1, MARCKSL1, MEIS2, METTL23, MIA, MINPP1, MIR100HG, MIR1244-3, MLLT11, MMADHC, MOK, MORF4, MORF4L2, MRPL33, MRPL34, MRPL51, MRPL53, MRPS21, MT-CO1,
MT-CO3, MT-ND4, MT1HL1, MYL6, NACA4P, NAXE, NDUFA5, NDUFB5, NDUFS2, NEAT1, NEDD8, NEK2, NIPSNAP2, NONO, NORAD, NOTCH2NLA, NRIP1, NUF2, ORMDL2, OVOS2P, PAIP2, PBK, PDHB, PDP1, PDZD11,
PFN1, PHLDA1, PJA2, PKM, PLIN2, PLOD3, PLP1, PMP22, PNMA1, PNRC2, POLR2G, POP5, PPARG, PPIB, PRAME, PRDX5, PRELID3B, PRKAG1, PRKAR1A, PRNP, PSMB4, PSMD10, PTMA, PTTG1, PXYLP1,
RAB13, RAB34, RARS1, RASSF8, RBM3, RCAN1, RNASEK, RNF145, RPA3, RPL26, RPL3, RPL7, RPN2, RPS13, RPS14P3, RPS25, RPS26, RPS9, RRAGA, RUMY4, S100A10, S100A11, S100A16, S100A2, S100A4,
S100A6, SACK1D, SCAND1, SCP2, SDCBP, SDHC, SEC23B, SEC61G, SELENOK, SELENOW, SERINC1, SERPINA3, SERPINH1, SETP4, SGK1, SH2B3, SH3BGRL3, SKA2, SLC20A1, SLC25A46, SLC26A2, SLC5A3, SLCO4A1, SLITRK6, SNORD104,
SNRPB2, SNURF, SNX10, SNX7, SOX10, SPARC, SPCS1, SPRY2, SRP14, SRP9, SRPX, SRSF5, SRSF6, STARD3NL, STIP1, STUB1, SUCLG2, SUCO, SYTL5, TAGLN2, TATDN1, TCF7L2, TERF2IP, TFAP2B, TFAP2C,
TFB1M, TGFA, TIMMDC1, TIMP1, TIMP3, TIPARP, TM9SF2, TMBIM4, TMBIM6, TMED2, TMEM14A, TMEM14B, TMEM230, TMEM59, TMSB4X, TMX4, TNC, TNFRSF21, TRA2B, TRMT112, TRMT5, TSG101, TSPAN13, TSPYL4, TUBA1A,
UBB, UBE2E3, UBLCP1, UFC1, UGP2, UNC50, UQCRB, USP11, VPS25, WDR54, WWTR1, XIST, YIPF5, YWHAE, YWHAZ, ZBTB38, ZCCHC24, ZNF706

Gene list: MLN4924 73014187 human GSE30531 sample 2646
Study: GSE30531
